GSE109140 0 V 1 VALPROIC ACID HUMAN
Homo sapiens, Enrichr library RummaGEO DrugPerturbations 2025

Study: GSE109140
Set type: genes differentially expressed after treatment with a drug or compound
Resource: https://rummageo.com/

Up-regulated or higher (124):
HCN2, NRIP3, WIPF3, SEPTIN4, ADGRB2, TMEM169, FKBP7, SERPINB9, KIF3C, C12orf75, RTBDN, TPPP, KIAA0513, KIF21B, SBK1, ITIH5, ITGA2B, JAG2, SEMA4D, GPSM1, SLC35E4, HAP1, IQCE, RASSF3, CHST6,
ATOSB, NDRG4, AGAP2, PPP1R9B, CACNA1G, DSEL, SLC41A1, MAPT, PAIP2B, OSBPL5, NXPH3, ELOVL4, CYP4F22, HID1, CA2, BMP8B, CHRM4, RIPK3, CGN, ETV7, PDE4C, TMEM63C, THEMIS2, PTPRJ, ZFYVE28,
GDF11, SYNGR1, ATP8B3, CDKN2D, KLC3, LOXL3, HKDC1, AQP7, WNT1, SLC30A3, TUB, AK7, CSDC2, MEIS3, CAPN5, GNG12, UBL4A, DUSP5, SYT7, MICAL2, PDZD4, APLP1, VCL, SH2D3A, SLC19A3,
RASD2, ST3GAL5, CNNM4, GPRC5B, HOXC6, SMIM10L2B, SDC3, EMILIN3, CCDC28B, KANK3, RRAGD, COL8A2, CREG2, B4GALNT1, RARG, RBM47, GPR153, RPRM, DIRAS1, DNM1, CA4, HLA-DMB, EFR3B, GALNT17, LTBP4,
NOTCH3, PCDH1, NYNRIN, DPYSL5, TAC4, BMP8A, NEURL1B, EFNB2, RIMS3, BAIAP3, EFHD1, UNC5B, RAB29, TSLP, CARMIL3, CORO2A, SNCB, DOC2A, NXPH4, TNFSF9, VASH1, GUCA2B, BBS9, PCP4L1

Down-regulated or lower (1278):
A2M, AAAS, AATF, ABCC10, ABCC6, ABCD4, ABCE1, ABCG5, ABCG8, ABHD14A, ABHD14B, ABL1, ACACA, ACAD9, ACIN1, ACOD1, ACOT1, ACOT2, ACOX1, ACOX2, ACSM3, ACSM5, ACTA2, ACTMAP, ACTR3,
ACTR8, ADAR, ADGRA3, ADGRV1, ADH7, ADI1, ADNP, AFG3L2, AGER, AGMAT, AGPAT3, AGXT, AIFM2, AJUBA, AK3, AK4, AKAP1, AKAP7, AKAP8, AKR1B10, AKR1C2, AKR1C3, AKT1S1, AKT2, ALDH16A1,
ALDH1L1, ALDH5A1, ALG14, ALG8, ALKAL2, AMER1, AMOTL2, AMT, ANAPC1, ANAPC7, ANG, ANGPTL1, ANKAR, ANKMY1, ANKRD10, ANKRD40, ANKRD44, ANKRD65, ANP32A, ANP32B, ANPEP, ANXA2, AOPEP, AP1G2, AP4S1,
AP5S1, APOF, APOL1, APOL6, ARFGAP2, ARFRP1, ARHGAP17, ARHGEF10L, ARHGEF11, ARHGEF16, ARHGEF17, ARHGEF40, ARID1B, ARID3A, ARID5B, ARL6IP4, ARMC5, ARMC6, ARMH3, ARSD, ART4, ASAH2, ASGR2, ASPDH, ASPSCR1,
ASXL1, ATAT1, ATF5, ATMIN, ATN1, ATP6V0A2, ATP9A, ATXN10, ATXN2L, ATXN7L1, AURKAIP1, AVEN, AVPI1, AXIN2, B4GALT2, BAG2, BANP, BCAT2, BCL3, BCL7B, BCOR, BDH1, BEND3, BEND7, BEST4,
BHLHA15, BICRAL, BID, BKGD, BLTP3A, BMP4, BOD1, BORCS7, BRD1, BRD2, BRD8, BRIX1, BRPF3, BTRC, C1QTNF6, C1RL, C20orf204, C2CD2, C2orf72, C3, C4BPB, C5orf24, C6orf136, C8A, C8orf82,
CA5A, CAB39L, CACFD1, CAMK2N1, CAMKK2, CAMSAP3, CAPN1, CAPRIN1, CARD8, CASC3, CASD1, CASP4, CC2D2A, CCDC117, CCDC12, CCDC127, CCDC174, CCDC97, CCL16, CCNJ, CCNL2, CCT5, CD68, CDC42EP1, CDHR3,
CDK2AP1, CDK5R1, CDKAL1, CEBPD, CEBPG, CEMIP, CENPV, CERS1, CERS2, CFAP144, CFAP410, CFLAR, CHAMP1, CHCHD4, CHD1L, CHDH, CHERP, CHKB, CHMP4C, CHRNB1, CHST13, CHST3, CHTF8, CHTOP, CHURC1-FNTB,
CIDEB, CIRBP, CISH, CIZ1, CLCN2, CLDN14, CLDN2, CLUH, CMTM7, CNBP, CNKSR3, CNOT2, CNPPD1, COA7, COG1, COG8, COIL, COL9A3, COPG2, COQ7, COX19, CPLX2, CPNE2, CPO, CPPED1,
CPSF7, CPT1B, CPTP, CRACR2B, CRAMP1, CREB3L4, CREBBP, CRTC1, CRTC3, CSDE1, CSF3R, CSNK1D, CT47A12, CTBP1, CTCF, CTDNEP1, CTDSP1, CTDSP2, CTDSPL, CTPS1, CTPS2, CTTN, CTXND1, CUL1, CUL4A,
CUL7, CX3CL1, CXXC1, CYFIP1, CYP20A1, CYP27A1, CYP27B1, CYP2W1, CYP3A7-CYP3A51P, CYP4F11, CYP4F3, CYP8B1, CYTH2, CZIB, DAPK1, DARS1, DBNDD2, DCAF5, DCAF8, DCPS, DCTD, DDRGK1, DDX17, DDX19B, DDX27,
DDX39B, DDX5, DDX54, DDX56, DDX6, DECR2, DELE1, DENND1A, DEPP1, DGKK, DGLUCY, DHCR24, DHODH, DHRS3, DHRS4, DHRS4L2, DHRSX, DHX35, DHX37, DIDO1, DIS3L, DKC1, DLG5, DNAJB12, DNAJC11,
DNAJC16, DNAJC17, DNAJC22, DNAJC7, DNLZ, DNMT3A, DNPEP, DOCK1, DPEP3, DPF2, DPH2, DPH6, DPP3, DRC7, DRC8, DROSHA, DSC3, DTD1, DTWD2, DTX3L, DUS3L, DUSP12, DUSP3, DUSP9, DVL3,
DXO, EARS2, ECHDC2, ECPAS, EEIG1, EFNA1, EHHADH, EHMT2, EIF2AK4, EIF2B4, EIF3J, EIF4B, EIF4EBP1, EIF4ENIF1, EIF4G1, EIF4G2, EMC1, ENPP3, ENTPD5, EPC1, EPC2, EPCAM, EPDR1, EPS8L2, ERAP2,
ERBB2, ERBB3, ERMAP, ETF1, ETS2, ETV4, EVA1B, EWSR1, EXOSC10, EXOSC8, F7, FAIM, FAM120A, FAM171A1, FAM185A, FAM193A, FAM20A, FAM20C, FAM217B, FAM219B, FASN, FBRS, FBXO22, FBXO31, FBXO4,
FBXO7, FBXW4, FCGBP, FERMT1, FGG, FGL1, FIZ1, FKRP, FLII, FLOT2, FOXA1, FOXJ1, FOXN3, FOXQ1, FST, FUBP1, FUT1, FUT4, FYB2, GABPB1, GABRR3, GANAB, GANC, GARS1, GAS2,
GATAD1, GATD3, GBE1, GDF7, GDNF, GDPD5, GFER, GGT1, GJC2, GLE1, GLUL, GLYAT, GMEB2, GNG5, GNL3L, GNPAT, GNPDA1, GOSR1, GPAM, GPBP1L1, GPER1, GPR107, GPT, GRB7, GREB1,
GRINA, GSDMD, GSDME, GSTA1, GSTK1, GTF2I, GTF2IRD2B, GTF3C2, GTF3C6, GTPBP6, GYG2, H6PD, HCFC1, HDDC2, HDGF, HEPACAM, HGD, HGH1, HGSNAT, HIRA, HIRIP3, HLCS, HMG20A, HMGA2, HMGB1,
HMGB3, HMGN2, HNF1A, HNRNPC, HNRNPD, HNRNPH3, HNRNPK, HNRNPUL1, HOXA3, HP1BP3, HPR, HPS1, HPS4, HSBP1L1, HSD3B7, HSPA9, IARS1, IBA57, IDNK, IFI35, IFIT3, IFNGR2, IFT172, IGF2BP1, IGF2BP2,
IGFALS, IGFLR1, IGHMBP2, IKBKG, IKZF4, IL13RA1, IL17RE, IL1R1, IL1RN, IL27RA, IL6R, ILF3, IMMT, IMPA2, ING5, INPP5D, INTS10, INTS14, INTS7, IPO4, IRF2BP2, IRF9, IRS1, IRX3, ITGB5,
ITIH1, ITIH2, ITIH3, ITPA, ITPKC, ITPRIPL2, JADE1, JADE2, JADE3, JAK3, JAML, JMJD8, JRK, KANK1, KANSL1, KANSL3, KAT2A, KAT5, KAT6B, KAT8, KCMF1, KCTD14, KCTD15, KDM3B, KDM5C,
KDM8, KDSR, KEAP1, KIAA0319L, KIF13A, KIF1C, KLHDC7B, KLHL14, KLHL21, KLHL42, KMT2B, KMT5B, KPNB1, KPTN, KRABD4, L3MBTL2, LAD1, LANCL2, LARP7, LARS2, LCAT, LCN12, LEAP2, LIF, LIME1,
LIN7A, LMNB1, LMTK1, LRCH3, LRFN4, LRIG3, LRP12, LRRC41, LRRC75B, LRRC8D, LRSAM1, LSM14A, LTAP1, LTBP3, LTBR, LUC7L, LUC7L2, LZIC, LZTS2, MACROH2A2, MAGOHB, MAML1, MAN1B1, MAN2C1, MANEAL,
MAOB, MAP2K7, MAP3K11, MAPK13, MAPK1IP1L, MAPKAPK5, MARVELD2, MASP2, MAU2, MAVS, MAZ, MBL2, MCCC2, MCM3AP, MCPH1, MCRS1, MECP2, MED12, MED16, MED24, MEF2B, MEPCE, MERTK, MEST, METAP1D,
METTL16, METTL25, METTL8, MFAP4, MGAT4B, MICALL1, MIDN, MIMS2, MIURF, MLLT6, MMACHC, MMP24OS, MOCOS, MOV10, MPDU1, MPHOSPH9, MRPL1, MRPL15, MRPL38, MRPL45, MRPL46, MRPL51, MRPL54, MRPS18B, MRPS27,
MRPS30, MRPS5, MRRF, MSL1, MTA3, MTAP, MTG1, MTG2, MTHFD1L, MTHFD2, MTHFSD, MTMR1, MTMR3, MTO1, MTRFR, MTSS1, MTSS2, MTX1, MVB12B, MX2, MYBBP1A, MYBPHL, MYD88, MYLK, MYLK4,
MYO10, MYO19, MYO5B, MYORG, NAA60, NAAA, NACC2, NAGS, NAIF1, NAT10, NBPF11, NBR1, NCOA2, NCOA5, NCOA6, NCSTN, NDST1, NDST2, NDUFS1, NDUFS2, NEDD4L, NEK6, NEK8, NELFCD, NEU4,
NEURL2, NFE2, NFIX, NFKB1, NFKBIA, NFYC, NGEF, NHEJ1, NHLRC1, NHSL3, NIPAL2, NIPSNAP2, NIPSNAP3A, NLRP4, NLRX1, NME3, NME6, NMI, NNT, NOB1, NOM1, NOP14, NPPC, NPRL2, NPRL3,
NR1H2, NR1H4, NR2F1, NR2F6, NR5A1, NRDE2, NRL, NRSN2, NSMAF, NSUN4, NUBP2, NUDT15, NUGGC, NUPR1, OBSL1, OCIAD1, ODAM, OGFOD3, OPA3, OPLAH, OR4F21, ORAI3, ORM1, ORM2, P3H3,
PABPC4, PABPN1, PACSIN3, PAICS, PAIP1, PAK4, PALMD, PANK1, PARD3, PARP10, PARP12, PARP3, PARP4, PARVA, PATZ1, PBDC1, PBX2, PCBD2, PCBP1, PCBP2, PCDHGB2, PCED1A, PCGF2, PCIF1, PCNP,
PCNX3, PCSK6, PCYT1B, PCYT2, PDCD7, PDCL3, PDE4D, PDF, PDPK1, PDSS1, PDSS2, PEF1, PEMT, PER2, PER3, PEX10, PEX14, PFAS, PFDN1, PGAP3, PGLS, PGM1, PHACTR4, PHF10, PHF11,
PHF19, PHF2, PHF8, PHKA1, PHLPP1, PHYH, PHYHD1, PHYKPL, PICK1, PIGO, PIGU, PIGW, PIK3AP1, PIP4K2B, PIP5K1B, PIPOX, PITPNM2, PKN3, PLBD1, PLD6, PLEKHG4, PLEKHJ1, PLPP3, PLXNB1, PM20D2,
PMF1-BGLAP, PNMA6A, PNPLA3, POGK, POLDIP2, POLDIP3, POLR1B, POLR2M, POLR3C, POLR3E, POM121, POM121C, POU2AF3, PPAN-P2RY11, PPARG, PPCDC, PPIL2, PPP1R3G, PPP1R8, PPP4R1, PPRC1, PRDM10, PRDM11, PRDM15, PRDM4,
PRELID3A, PRICKLE1, PRKAB2, PRKAR1B, PRMT2, PROC, PROZ, PRPF8, PRPSAP1, PRR12, PRR3, PRRC2A, PRRC2B, PSD4, PSMB10, PSTK, PTGR3, PTP4A3, PTPN18, PTPN2, PTPN9, PTPRA, PTPRK, PUF60, PUM1,
PUS1, PUS10, PUS7, PVR, PYGL, PYM1, QPRT, QRICH1, QRICH2, QRSL1, QTGAL, QTRT1, RAB11FIP3, RAB1B, RAB43, RABEP2, RABEPK, RABGGTA, RAD23B, RAPGEFL1, RASL12, RAVER2, RBBP4, RBCK1, RBM15B,
RBM3, RBM5, RBMS1, RBMX, RBPMS, RCBTB2, RCC1L, RCCD1, RCN1, RCVRN, RDH14, RECQL5, REPIN1, RFFL, RGN, RGS12, RIN3, RIPK1, RNASE3, RNASEH1, RNASEH2B, RNF103-CHMP3, RNF115, RNF207, RNF214,
RNPEPL1, RPL7L1, RPP40, RPRD1B, RPRD2, RPS6KA4, RPTOR, RSL1D1, RTL10, RXRB, RXYLT1, RYR3, SAA2-SAA4, SAA4, SACK1H, SAFB, SAMD10, SARDH, SARS2, SART3, SAYSD1, SCAF8, SCARA3, SCMH1, SDC2,
SDF4, SEC14L3, SEC16B, SEC31A, SEMA4C, SEMA4G, SEPHS1, SERPINA10, SERPINA9, SERPINC1, SERPIND1, SERPINF2, SERPINH1, SET, SETD1A, SETD1B, SETDB1, SF1, SF3B3, SFI1, SFMBT1, SFSWAP, SFXN4, SFXN5, SGCE,
SGF29, SGK1, SGSH, SH2B1, SH2D4A, SH3BP2, SH3D19, SHMT2, SHROOM1, SIAH1, SIRT5, SIX5, SKI, SLA2, SLC11A2, SLC12A7, SLC13A3, SLC13A5, SLC17A2, SLC18B1, SLC20A2, SLC22A10, SLC22A15, SLC22A3, SLC22A9,
SLC25A15, SLC26A1, SLC2A4RG, SLC30A10, SLC35D1, SLC35E2B, SLC38A3, SLC38A5, SLC39A14, SLC43A1, SLC47A1, SLC51B, SLC5A9, SLC66A1, SLC6A11, SLC6A9, SLC9A3, SLC9A8, SLC9B2, SLCO2B1, SLURP2, SMAD1, SMAD4, SMARCB1, SMARCC1,
SMARCD1, SMARCE1, SMG5, SMG6, SMG8, SMG9, SMIM10L1, SMOX, SMPDL3A, SNORC, SNRK, SNRNP200, SNTB1, SNX33, SNX9, SOAT2, SOBP, SOCS6, SORBS2, SORBS3, SORCS2, SOX12, SOX13, SOX15, SOX6,
SPAG7, SPATA18, SPHK1, SPIN2B, SPINDOC, SPNS1, SPON2, SPOP, SPRYD4, SRCAP, SREBF1, SRMS, SRPRA, SRRM1, SRRT, SRSF4, SRSF5, SSRP1, SSTR5, ST20-MTHFS, ST3GAL3, ST6GAL1, ST7L, STAT6, STEAP3,
STK39, STK4, STRIP1, STRN4, STS, SUCLG2, SULT1A3, SUPT6H, SUPT7L, SUSD1, SYMPK, SYNJ2, TACC1, TACR1, TADA1, TADA2A, TAF4, TANGO6, TAPBPL, TBC1D9B, TBKBP1, TBL1X, TCAIM, TCEA1, TCEA3,
TCEAL1, TCERG1, TCF25, TEAD3, TEF, TEN1, TFAP4, TFDP2, TFR2, TGFBR2, TGFBRAP1, TGIF2, TGM1, THADA, THG1L, THNSL1, THOC5, THOC6, TIMCC, TIMM13, TJP2, TK2, TLCD3A, TM4SF1, TM9SF4,
TMCO4, TMCO6, TMED1, TMEM106A, TMEM129, TMEM140, TMEM143, TMEM184A, TMEM192, TMEM220, TMEM222, TMEM254, TMEM268, TMEM278, TMEM44, TMEM86B, TMEM87A, TMEM94, TMPRSS3, TMPRSS4, TNK1, TNRC18, TOB2, TOE1, TOR4A,
TOX3, TP53, TP53I3, TRAM2, TRIB3, TRIM10, TRIM13, TRIM14, TRIM16, TRIM41, TRIM47, TRIM8, TRMT2B, TRMT61A, TRMU, TSR1, TSTD2, TTC17, TTC27, TTF2, TUBGCP3, TUBGCP4, TWNK, TXNDC15, TXNRD2,
TXNRD3, TYMS, TYSND1, U2AF2, UBAP2L, UBE2D4, UBE2J1, UBE2Z, UBE3B, UBQLN4, UBTF, UBXN6, UBXN8, UCKL1, UFC1, UGT2A3, ULK3, UNC13D, UNKL, UPF1, URGCP, USF2, USP13, USP22, USP25,
USP36, USP4, USP40, UTP14A, VAPA, VARS2, VASN, VEZF1, VPS39, VPS52, VPS9D1, VRK2, VSIG10, VSIG2, VTN, VWCE, WARS2, WASHC1, WASHC2A, WDR12, WDR13, WDR18, WDR20, WDR4, WDR45,
WDR6, WDR74, WDR81, WDR82, WFIKKN1, XPC, XPO7, XPOT, XRN2, XYLB, YAP1, YARS1, YARS2, YJU2, YTHDF2, YY1, YY1AP1, ZBED1, ZBED3, ZBTB12, ZBTB2, ZBTB22, ZBTB40, ZBTB8A, ZC3H4,
ZC3H7A, ZC3H7B, ZC3HAV1L, ZC3HC1, ZCCHC3, ZCCHC8, ZCWPW1, ZFAT, ZFP36L2, ZFP64, ZFP91, ZFTA, ZFY, ZFYVE9, ZHX2, ZMYM3, ZMYND11, ZMYND8, ZNF101, ZNF16, ZNF202, ZNF207, ZNF217, ZNF276, ZNF280D,
ZNF282, ZNF296, ZNF3, ZNF33B, ZNF358, ZNF362, ZNF384, ZNF385B, ZNF426, ZNF428, ZNF444, ZNF503, ZNF512B, ZNF517, ZNF556, ZNF561, ZNF689, ZNF69, ZNF696, ZNF710, ZNF740, ZNF76, ZNF777, ZNF783, ZNF787,
ZNF830, ZSCAN25, ZXDB
